Organism: Homo sapiens
Source: Enrichr library L1000 Kinase and GPCR Perturbations
Set type: genes differentially expressed after knockdown, knockout, mutation or overexpression of the named gene
Resource: https://clue.io/

Up-regulated or higher (300):
ATP6V0A1, MSI1, MYH15, STRN, PSPN, CDH15, SERGEF, WASHC5, ELP1, LOC220077, SKIC2, NIPBL, STAMBP, OSBPL7, PCDHA10, SOX3, GLOD4, CCDC92, GALE, RPS27, NIPAL3, KRT3, ELAC1, VIPR2, MLLT1,
DHX38, HDLBP, SUV39H1, GRK1, POM121, TNXB, IST1, NGDN, MBD1, HOXD9, SLC16A8, ENSA, ZNF322P1, PRLR, ZNF44, JAK3, PPIEL, GPBP1L1, HES2, EXOC2, KIDINS220, UBE3B, PLEKHH3, RPL39L, DUX4L8,
MAN2B1, SARDH, FAM182A, CPEB1, TTC39A, VWA7, CMKLR1, ZPR1P1, SNTG2, GOLGA1, LOC100288594, RASGRF1, H4C8, TAX1BP1, TP53BP1, GFRA2, ZNF419, SLC9A2, NOL3, CACNA1I, SRP14, HCFC2, INHBC, MED14, CD101,
SRSF1, DYRK1B, PAFAH2, TRPC5, APPBP2, ZNF235, LOC400084, ZNF227, ECH1, SSBP2, WDR7, LAMA3, BATF3, SIRT4, CPLANE2, ZNF274, CRACDL, SLC12A4, GNAT1, MPIG6B, TAS2R13, HOXA4, RFX1, TTPA, GH2,
CAT, DOP1B, KHDC4, RPS19, HCN2, ERG28, RPS24, CYP3A4, DDX43, CACNA1B, VPS53, AVL9, KIF5C, PGK2, AFDN, LDLR, LIPA, MIP, MED6, WDR26, PPIA, KRT19P2, CIRSR, H2BC11, ACOT11,
IQSEC3, KCNJ14, CSNK1G1, TRIP11, OR7E19P, ZNF606, HERPUD1, RPS15, ZNF821, FBXL18, SOCS3, MYH13, TLE6, AOC2, ZC3H14, EHMT1, SPRED2, ZKSCAN5, TIAM1, ADAMTS13, ZNF222, WNT2B, NOP14-AS1, GRIK4, BTRC,
PNRC1, LOC399904, SSTR5, KCNQ4, NTN3, CADM1, MAP3K13, XRCC4, XYLB, PDX1, SLC26A1, PDE6A, SNW1, COQ8B, PCDHB8, TMED10, FSHB, PTK6, POU3F4, H3C6, GRID2, HUWE1, ZER1, INPP5K, PRX,
PPP4R4, ANKFY1, BMP8A, WDR25, ETV2, BCL2L10, ZNF45, PCDHGC3, GALR2, ARNT, SHANK1, UST, ADCYAP1R1, AFF3, TOMM70, DST, SNCG, COL11A2, ZNF549, PTPN21, NEU2, HTR7, SYF2, TRIM23, ARFGEF2,
VRTN, E2F2, MKRN7P, RPL23AP53, TAF1, PDIA2, LINC02249, CCDC106, SLC6A2, CBARP, CNOT4, PCYT1B, DDX3X, FAM32A, S1PR2, PDE1B, CYRIB, PCDHA5, TBP, NFKB2, DCAKD, RBBP9, GOLGA6A, ZNF701, CASP9,
NBR1, ARL4D, NPY4R, PICK1, OSBPL2, RPS10, ZNF134, HNF4A, YIPF6, MAGEL2, EPN1, GJC2, DBT, AGAP2, RPL19, ZNF79, ADPRH, ZNF224, NEUROG3, HAB1, TTC22, TBX1, FGF8, RAB7A, PKDREJ,
CADPS, ARSD, COPE, KCNJ4, CFAP410, IL9R, RECQL5, INSL5, OR3A2, ZNF225, ZNF614, CTNNA1, PHEX, BTK, ADAMTS7, THAP9, GHR, LOC646934, PSMD4, PTPRS, NELFA, MATN1, RPS20, ZNF221, TOX4,
TSKS, CYP2E1, PROZ, IGSF9B, RXRB, SNX13, BRSK2, AVPR2, NONO, ZNF460, CADM4, KIF25-AS1, RIOK3, DOCK6, TLX2, FBXW10B, PDK2, EEF1A1, KLF17P1, TONSL, MED12, HDAC5, MTHFD2, SCRN3, SETDB1

Down-regulated or lower (300):
AAK1, ACKR2, ACKR5, ADAM18, ADAM20, ADAM5, ADRA1A, ADRA1D, ADRB3, AKIRIN2-AS1, ALDOAP2, ANKMY1, ANXA11, APBA1, ASCC1, ATAD3A, ATG10, ATP2B3, AURKA, B4GALT2, B4GALT7, BAIAP2L2, BCS1L, BPY2, BRD7P3,
BTBD7, BTC, BTNL2, C1orf159, C2CD5, CANT1, CAPN10, CBL, CCDC7, CCKAR, CCNB1, CCND3, CCZ1, CD320, CD58, CDC14A, CDH18, CDKL5, CDY1, CEACAM3, CENPA, CFAP70, CFL1, CHML, CHRNB3,
CIITA, CLN6, CNGB3, COL19A1, CORO7, CRYGA, CSK, CSRP1, CTDSPL, CUL2, CYLC2, DEFB126, DENND2D, DERA, DIAPH2-AS1, DIMT1, DKFZP434C153, DLGAP1, DMC1, DNAJB12, DRD3, DSCR4, DUS1L, DUS2, EEF2KMT,
ELK4, EPS15L1, EYA3, FAAP100, FAM13C, FAM204A, FAM20B, FAM224A, FASTKD2, FBXO22, FHL3, FMO6P, FOXL1, FOXN1, FOXN2, FOXRED2, FSTL4, FUBP1, GART, GCNT4, GJA9, GJB4, GLRA1, GNAS, GP5,
GP6, GPATCH3, GPATCH4, GPR12, GPR52, GRK6, GRM1, GSTCD, GTF2E2, H2AP, H3-4, HECW1, HGH1, HKDC1, HNRNPA3P1, HOXB8, HOXC11, HOXC13, HOXD13, HRH4, HS3ST3B1, HSF2BP, IFNA6, IGHG1, IL1RAPL2,
IL21, INTS15, ITGB5, JPT2, KIF2C, KIR2DS1, KIR2DS2, KIR2DS3, KIR2DS5, KLRA1P, KRT37, KRT38, KRTAP1-3, KRTAP4-7, KRTAP5-9, LDHAL6B, LINC00474, LOC100131298, LOC51145, LOC730227, LPAL2, LPAR4, LRRC37BP1, MADD, MAP3K11,
MAPK13, MAS1, MC5R, MCF2L2, METTL5, MIA2, MIR600HG, MKRN2, MRM1, MRPL12, MRPS16, MRPS18C, MRPS2, MRPS27, MSR1, MTMR10, MTMR7, MTMR8, MTNR1B, MTOR, MYF5, MYH4, MYO19, NIN, NOC4L,
NOL6, NOP16, NPHP1, NRF1, NSUN7, NUBP2, NUDT7, NUP54, NUP85, OGG1, OPRM1, OR10H3, OR1A1, OR1A2, OR2B2, OR2B6, OR2J2, OR2J3, OR6A2, OR7A10, OR7C1, OR7E24, OTUD4, P2RY4, PAX7,
PCBD1, PCDH11X, PCDHB1, PCIF1, PIKFYVE, PKNOX1, PLEKHG3, POLR1E, POP1, PPEF2, PPP2R1B, PPP2R5A, PRAMEF11, PRAMEF12, PREX2, PRKAA2, PRO2012, PRO2964, PRRG2, PSMD9, PSME1, PTPRJ, PTTG2, PTTG3P, PYGO1,
QPCTL, RAD51, RARS2, RBM26, RDH8, RGS3, RHO, RNF8, RPL5, RPS12, RPS3A, RRH, RUNX2, S100A6, SAR1A, SBNO1, SCNN1G, SEMA7A, SFT2D2, SHPK, SLC16A5, SLC1A6, SLC25A30, SLC5A7, SLC66A1,
SLC67A2, SLC6A5, SLC7A1, SMYD5, SPACA1, SPAM1, SPEN, SPIN2A, SPINT3, SPR, SRPX2, SRRT, SSTR4, STK25, TACR1, TAF7L, TAPT1, TAS2R16, TAS2R7, TAS2R8, TBL1Y, TFDP3, TIMELESS, TIMM8A, TIMM9,
TLL1, TMLHE, TNFRSF21, TNNI3K, TRAP1, TRAV8-3, TRIM48, TRMT9B, TRPC3, TXNRD1, UBE2D4, UBOX5, ULK4, UMPS, URB1, USP19, WDR55, WRNIP1, ZNF202, ZNF234, ZNF609, ZNF639, ZNF668, ZSCAN12, ZSWIM1

Gene list: TESK1 knockdown 96h HT29
